Organism: Homo sapiens
Source: Harmonizome dataset NIBR DRUG-seq U2OS MoA Box Gene Expression Profiles
Set type: drug perturbation
Association: gene-drug perturbation associations by differential expression of gene following drug perturbation
Measurement: gene expression by RNA-seq

Increased expression (6):
CXCL14, ESRP1, DMD, LEMD1, TLE2, ALDH7A1

Decreased expression (61):
SRMS JPT1 PGF TBCE SLC1A5 EIF4EBP1 NPPB AP1M2 MISP SLC19A1 MIIP ATP11A CERS6 NFATC2IP SAC3D1 TAGLN2 GIGYF2 NOP2 FLOT1 CDK7 PPP1R14B PDLIM2 TXNRD2 MOB3B CYB5A
PIP4P1 WDR1 HHATL SERP1 MYO5B GNA11 PPARG ERGIC3 NDUFAF8 KRT80 ZNF473 CPPED1 CENPV KRT81 CPA4 EMP3 EPB41L4B STK40 AVL9 PRMT1 GTF2H2 EVA1A TENM3 YIPF4 EDARADD
KLHL9 ZFYVE1 CAVIN1 POLR1E TXNL4A MYBL2 NAPSA OAZ1 PITX1 HSPB8 RAD51

Gene list: BB-64-EE60_0.1uM
Dose=0.1uM, US10112926, Example 7, Phosphatidylinositol 3-Kinase gamma (PI3Kgamma) Inhibitors targeting PIK3CG (Novartis, 118470204)
Link: https://pubchem.ncbi.nlm.nih.gov/compound/118470204
